Gene list: TET2
Species: Homo sapiens
Database: Harmonizome dataset LINCS L1000 CMAP CRISPR Knockout Consensus Signatures
Description: tet methylcytosine dioxygenase 2. The protein encoded by this gene is a methylcytosine dioxygenase that catalyzes the conversion of methylcytosine to 5-hydroxymethylcytosine. The encoded protein is involved in myelopoiesis, and defects in this gene have been associated with several myeloproliferative disorders. Two variants encoding different isoforms have been found for this gene. [provided by RefSeq, Mar 2011] (NCBI Entrez Gene Database, 54790)
Link: https://ncbi.nlm.nih.gov/gene/54790
Set type: gene perturbation
Association: gene-gene associations by differential expression of gene A following perturbation of gene B
Measurement: gene expression by L1000 assay

Increased expression (249):
DNAJA3, CD40, GNAS, CXCL13, GOLGA8A, MAGEA3, SFRP1, BASP1, CEACAM6, COL4A5, IRS2, GREM1, RHOBTB3, LIMCH1, PBX1, BST2, XIC, CXCL9, ARNT2, LPCAT1, IFI44L, NEAT1, TGM2, CXCL10, KCNK3,
CHGB, VCL, RAD23B, GOLGA8H, GBP1, GUCY1A1, MAF, MEIS2, PMP22, NBPF10, PBX3, ZBTB20, NAV2, ADGRF5, BCHE, TENT4A, RNF167, KRT7, SRRM2, PTGER4, DMXL2, DEGS1, CITED2, CPE, MN1,
COL4A6, FAM120A, SIDT2, CSAD, ZEB1, CLC, ISG15, PDGFC, MAP7, ITGA3, TBX3, DUSP5, IFI44, BRD4, HK1, TLN1, TMEM158, PLXNB2, PLA2G4A, DPYD, GALNT7, KANK2, NELL1, OSBPL10, SOBP,
PACSIN2, JCHAIN, CCDC47, JMJD6, CRISP3, RUBCN, ZNF512B, CXCL11, SGK1, IGSF3, ADCY9, SLC7A7, DNAJC12, ZSWIM8, LAMA5, CASP10, PNISR, SLC6A8, PDE10A, CCL8, LY6E, LUM, BAZ2B, HHEX, EDNRA,
CDC42EP3, AHCYL1, SMARCA4, CCNL2, SCUBE2, SPG11, PALLD, KCNS3, CHD9, PON3, SH3BGRL, PDLIM7, TLE4, SLC24A3, CHST11, G6PD, MSL1, UBR4, CDA, CLGN, ZFP36L1, FASN, IFIT1, CA11, ZMIZ1,
CHST2, GABBR1, FLT1, IL13RA2, KPNB1, PDE8B, SETD5, FLNA, COL4A3, NBEA, PDIA3, NFIB, TMSB15A, GNG11, ZNF638, TBL1X, VEGFA, XAF1, OAS3, LYPD3, ZZEF1, MGRN1, ITPR1, CUX1, SMARCC2,
HIRA, DVL1, PILRB, NPTN, PRKAR1A, WWC3, TGFB1, RTN2, DNMT1, SLC35E2B, CD83, EIF3B, PAFAH1B1, MX1, SEMA3C, NDNF, GABRE, DYNLL1, ECHDC2, FNBP1, PKD2, SNHG14, PKD1P1, COL9A2, SRSF4,
GLS, DGKD, PIGG, TNIK, EXOC7, EPB41L3, RBM26, LPP, CKAP4, SCPEP1, BTBD3, RGS5, SVIL, CPB1, EXT1, NLRP2, RERE, GALC, STX16, GOLM1, IGF2BP3, ADGRL2, HERC2, HMG20B, WSB1,
LAMP3, MLPH, NINL, CADM1, TUG1, CSRP3, TNS1, RNASE1, ORC1, SAMD4A, PLCB3, GANAB, AIM2, PRUNE2, PCP4, SPEN, SPOCK1, DMPK, LMO3, AMIGO2, MTRR, RUFY3, RSAD2, HSPA5, MACF1,
ZDHHC6, MYLK, PIEZO1, NXN, ADARB1, FGL2, EIF4G3, UNC13B, ZNF160, PRKACB, GRB10, CCDC86, ACADVL, SNX1, HAUS3, GSDME, RHOF, KDR, ARHGAP6, DDX3X, SIK1, NEMP1, RASIP1, UBP1

Decreased expression (248):
GAPDH, F2RL1, CEMIP, SCGB2A1, TFF3, S100A10, GPX2, PUF60, TUBB2A, STEAP1, GMDS, CASP2, LGALS4, SELENOP, BAMBI, PKP2, LGALS3, ASRGL1, AKR1C3, RPS4Y1, DSP, CD9, COQ8A, GSTO1, PI3,
ITM2C, CRIP1, WFDC2, TXNDC9, CDH1, RCAN1, FABP5, NQO1, ELF3, SERPINF1, EMP1, HTRA1, LSM1, MAL, PSMB3, CSTA, ADAM28, CASP7, PECR, EYA2, ALDH1A1, MUC5B, LEFTY1, IFITM2, FAR2,
CCL20, NAT1, KRT20, RGS10, EMX2, AGT, CLDN10, IL1R2, AREG, ECI2, CYBA, SYNE3, RNASET2, SLPI, HSBP1, HBB, TSPAN8, TPPP3, TRAPPC2L, TRH, VSNL1, EPCAM, LILRA4, USP7, CYB5A,
TSPAN1, EIF1AY, PERP, MECOM, THBS2, C3, SPON1, KLK10, POLR2D, SRPX2, VAMP5, DOK5, S100A2, MRPL48, SOX17, POLB, SMYD2, DMAC2L, AOC1, SPINK1, SELENOW, SORL1, DDX11, SIRT5, TMEM14A,
SNHG32, MLF1, GLUL, ANXA2P2, KHDRBS3, CASP4, PMP2, TMEM231, FERMT1, CLTB, GLDC, OSTF1, LGALS13, SERPINB1, MAP2K6, SMAGP, S100A8, GCA, AMDHD2, KRT23, DUSP11, FABP1, SATB2, KRT5, TMEM14B,
EEF1D, CIAO3, TMEM176A, CLU, DEFB1, PITX3, TGFBR2, EAPP, CETN2, TCTN2, SAR1B, MRPS18A, AZIN1, CTNNB1, VIL1, MYL12B, DEF8, MED7, ANAPC15, CALML4, SNCA, AK4, ZNF552, SCRG1, TANK,
CDC123, NPC2, RPS5, BPGM, SIVA1, FOXG1, MRPL23, MAP1A, THBS1, MUC5AC, MED6, RPA3, PLLP, CRIPT, NT5E, SDHAF3, ARHGAP26, DLK1, NEDD9, CYC1, PAK1, ZNF277, AHSG, SPA17, CCN2,
ADAP1, COMMD8, S100B, PIGC, SYBU, PYCARD, EIF4A3, IFT52, CLNS1A, GPA33, APOA2, H2AC25, STMN2, PRKCQ, FGGY, SLC7A11, STK17A, CLIC1, TTC1, PDCD4, SERPINA5, LYRM4, LGR5, CSTB, S100A9,
IGBP1, COMMD3, ACTA2, CNOT4, BCAT1, COMMD10, COPS8, METTL18, LIPT1, MPP1, SYNGR3, RBM3, AKR1B10, TXNL1, HEBP2, AAMDC, MRPS33, CGRRF1, TXN, IFT20, LRRC17, CD59, MRPL39, PEX2, SUMO3,
PGGT1B, SERPINA3, LASP1, CLIC5, RBM7, AP3S1, CYP1A1, FAM171A1, ATF3, SLC35D2, PLP1, AMBP, COX4I1, UBE2D4, RLN1, RAB11FIP1, RPL14, COMMD9, BBLN, NUTF2, CHMP6, RPL35, MRS2
